# MGS939 Murine age8wk heart GRK Inhibited v WT GSE42753

Organism: Mus musculus
Source: Enrichr library SysMyo Muscle Gene Sets
Set type: genes differentially expressed in disease samples or models against controls
Resource: http://sys-myo.rhcloud.com/

Up-regulated or higher (166):
2310002L09Rik Abcb4 Abtb2 Acsl6 Acta1 Adamts1 Adcy6 Adprhl1 Ahsa1 Ahsa2 Amy1 Ankrd1 Anxa2 Aox1 Arhgap20 Asb11 Asb2 Atf6 Bag3 Bcl6 Bmal1 Btg2 Capn2 Cavin4 Ccl6
Ccl9 Ccn1 Ccn2 Cdkn1a Cebpb Ces1d Chordc1 Clic5 Clu Cpeb4 Creld2 Cxcl13 Ddit3 Ddit4 Depp1 Dnaja1 Dnaja4 Dnajb1 Dnajb2 Dnajb4 Dnajb5 Dnajb9 Dnajc3 Dusp1 Dusp8
Egr1 Errfi1 Fam13a Fbxo30 Fos Frmd5 Gabarapl1 Glul Golga4 Gpc1 H2-Aa H2-Ab1 Herpud1 Hrc Hsp25-ps1 Hspa1a Hspa1b Hspa1l Hspa5 Hspb8 Hsph1 Htatip2 Id1 Ier5 Ifrd1
Ighm Jchain Jun Kcnv2 Kif5b Klf2 Klf4 Lancl3 Lpin1 Lrrc2 Lrtm1 Lyve1 Mal Manf Gck Ms4a6d Mt1 Mtr Myl12a Mylk3 Myot Mypn Nampt Nfil3 Noct
Nppb Nrap Nt5dc3 Nuak1 Optn Otud1 P4ha1 Pcca Pde7a Pdk4 Pdzrn3 Picalm Pik3r1 Plbd1 Plet1os Plin3 Plin4 Rbp7 Popdc3 Ppara Ppargc1a Ppp1r3c Prune2 Rab30 Rasl11b
Rc3h1 Rcan1 Retnla Retreg1 Rhobtb1 Rnf115 Zfp36 S100a10 Saraf Cd36 Scarb2 Scd1 Scn4b Sdf2l1 Selenos Serpine1 Serpinh1 Sesn1 Sgk1 Slc35f5 Slc38a2 Slc40a1 Slk Slmap Xdh
Sqstm1 Srsf10 St3gal5 Syvn1 Tacc2 Tgm2 Timp4 Tmem100 Tmem144 Tmod4 Tnfrsf12a Trim54 Tubb2a Vldlr Xbp1 Zbtb16

Study: GSE42753
